# GSE111247 2 V 5 TEMOZOLOMIDE HUMAN

Organism: Homo sapiens
Source: Enrichr library RummaGEO DrugPerturbations 2025
Set type: genes differentially expressed after treatment with a drug or compound
Resource: https://rummageo.com/

Up-regulated or higher (211):
TAPBPL, MFN2, VPS39, EN2, DOLK, ATP5MC2, AAAS, CYB561D2, NLRP4, TRIM14, HPS1, PSMD2, DEDD, MAST2, MYG1, BANF1, MED24, CTDNEP1, NUP214, NRSN2, FOXRED1, CHST11, LGALS3, TSR2, ARFIP2,
DHX16, SDSL, IGSF9, CNDP2, ARAF, AUP1, LRRC43, ZNF592, CLIC1, SIGMAR1, TBC1D13, GBA1, RAB5C, URM1, SSX1, PGAP2, FAM32A, TRIM26, MDC1, KCNJ12, CACNA1B, SLC16A9, LAS1L, DUS2, NEURL3,
PPIF, TUBA1B, CMIP, EMC3, GPR108, ZNF560, S100A2, MUC16, ZDHHC18, DCTN1, COPS6, CAMKV, GSTT2B, KBTBD12, MOGS, UBR4, MAGI1, SEC24C, MCRS1, CKS1B, SF3B3, HROB, ARPIN-AP3S2, NMT1, NCALD,
TRAM2, BAG6, BRDT, RBM14-RBM4, USF1, PSENEN, UCP2, MYMK, TRRAP, DHX38, FBH1, UBAP2, SULT1A3, SLX1A, PRCC, ERFL, PRRC2A, PPP2R1A, ACOD1, DDX39A, AP4B1, MARVELD1, DDX11, FNDC7, TRIM50,
RIC8A, SLC39A7, ERI3, SLC6A12, HOXB5, PNKD, PSMB8, MTCH1, FGF23, SPRYD4, ANKLE1, HIF1AN, DHX8, NPR1, NUP188, COG4, CUEDC2, PSMB4, TEX261, SNU13, NRG2, SCAMP2, ARHGAP1, FTSJ3, ANKFY1,
PI4KB, TIMM17B, GIMAP6, XRCC1, LSM10, SNRNP200, MPV17, CYB561A3, CDCA5, MEA1, TUBA1C, TOX4, ATF6B, KRT5, NAGK, GTF3C2, SLC25A19, NOMO3, PROSER3, SAP130, DLST, DACT3, ORMDL3, EIF3CL, LIMS3,
SCAMP3, NANOGP8, MECR, THOC5, COX4I1, VNN2, TMEM258, GCN1, ATXN1L, ISG20L2, TMPRSS7, TTI2, CCDC163, CCNI, FANCG, MRPS21, RNF114, STOML2, NANOS3, RAB35, VPS11, L3MBTL2, ENTHD1, SMARCD1, GALNT18,
UQCRC1, AGPAT1, ERVK3-1, KRT12, CARD11, MAT1A, C3orf52, CPSF7, RANBP10, H4C15, BAK1, UBQLN4, SMUG1, GPR39, ERAL1, IPO13, AMIGO3, CD99L2, ABR, NUDT17, GSTZ1, PYGO2, ARHGEF10L, SNX11, WWP2,
DHDDS, PTGES2, TMEM178B, SF3B2, GADD45G, METTL13, CMTR1, BLCAP, DDX41, ELP6, IFI30

Down-regulated or lower (335):
PPIG, PPP4R3A, KIF3A, TMED5, DPEP3, TTLL7, MAP1S, AKR1B10, ZUP1, COX16, COPS2, GAS2L3, UBE2Q2, SRP9, SENP6, BCLAF1, NAA15, TFAM, HSPA1A, MND1, ATAD2B, POLK, MZT1, MRPL41, ZNF865,
BRAT1, STRN3, ZNF260, TRAPPC5, SLC35F1, ENAH, SEC62, KANSL1L, DCAF10, NUP54, HMX1, COL18A1, CERT1, GUF1, LRIF1, WASL, MPHOSPH10, MTDH, MZT2A, SNAPC3, UBE2A, EIF3A, AEBP2, AASDHPPT, MICU3,
NAA30, RAB12, ADAT3, SGPP1, PNRC2, PKN2, TELO2, UHMK1, BBS10, CEP20, ZNF37A, PSIP1, MZT2B, TBC1D15, SACM1L, PRR12, KLHL5, DPM1, TRPM7, SPPL2A, KATNBL1, VPS4B, ZFYVE16, LYPLA1, PTGES3,
TMEM106B, MPST, MOGAT2, TAF7, FRS2, RBAK-RBAKDN, CGAS, CTAG1A, C6orf62, MTLN, XIAP, THAP2, PPP4R3B, ATM, MEX3B, UBE2K, DIS3, HNRNPD, SIRT1, THOC1, CMC1, LYSMD3, CAPZA2, PAIP1, GULP1,
GABPA, PTP4A1, RHEB, CHML, MPHOSPH8, MRPL19, VMA21, TMEM65, ATG5, HOOK3, ACBD3, BLOC1S6, LCORL, CUL5, NRAS, MIB1, CENPE, UTP23, FER, TRPC3, COMMD2, LTN1, MRFAP1, ROCK1, FAM133B,
YES1, DMRTA1, OLA1, MICU2, NDUFS7, TMEM160, MOB1B, CDC73, C21orf91, YOD1, XRN1, JAG2, ZNF322, ABCD3, GCC2, XPO1, THAP5, NCOR2, APOBEC2, SULT2B1, SREK1, GRSF1, CDT1, CISD2, CHD1,
PSMD6, RABEP2, MRPS30, WDR36, ITGAV, FAR1, RO60, ZNF737, MTERF3, HS3ST3A1, LRFN4, NUP35, RAB43, CNOT7, PRPF40A, RBM25, DEK, UFL1, STMP1, TMF1, S100A9, GNAQ, ANKRD12, NUFIP2, NUCB2,
VPS54, HDIP1, PPIAL4G, C18orf32, RCAN2, ABHD17B, TEDDM1, SEC22B, DMRTA2, SLC4A7, VPS37A, NDUFAF4, CDC37L1, PPM1B, EXOC5, AZIN2, MAP3K7, SYPL1, RABL6, ATP6V1B1, ZNF569, CFAP97, FLG2, ATRX, ZMPSTE24,
CASP3, DNAJB14, UCHL5, BLZF1, PTRH1, TRABD, RAB14, NEMF, NUDT12, PHIP, HDGFL3, PPP1R12A, FOXG1, SCAF11, PSMG2, LAMTOR3, NR2F6, RAVER1, ZRANB2, PANK3, SLK, SYNJ2BP, ZNF428, SSBP4, POU2F1,
EIF1AX, EIF5A2, MTPN, PIBF1, LZTFL1, BRD1, ANKRD26, PPP4R2, MOB4, TIPRL, NUBP2, GBX1, ZFP14, BRD10, CCDC18, IKBIP, CYCS, PTPN12, BCAP29, CCDC85B, HAUS3, ZMAT3, LNPEP, ETNK1, ZNF705A,
S100A10, ZNF628, FBRSL1, SPOPL, PIK3CA, MANEA, CAPN15, CARD16, SNX16, PEX39, EIF5B, KHDRBS1, LMNA, PHF14, RARRES2, KRCC1, BLOC1S5, CYB5R4, PLCL1, GCSH, ARTN, CD46, ZNF25, APIP, ZBTB1,
KTN1, ALDH16A1, CREB1, PURA, GOLGA4, TAF9B, BROX, CCNT2, COMMD3-BMI1, DDX6, POLR2M, TRAM1, MED16, NUDCD2, IBTK, SMARCA5, SLC25A40, STAG2, RAB10, C5orf24, H2AX, TOMM70, PPP1R37, FOXD1, FAM76B,
PCNP, CTBP1, ATP5F1D, SREK1IP1, JOSD2, AHI1, UBE3A, DPH3, PRELID3B, ARF6, EID1, RAB6A, RSRC2, RIMOC1, SHOC2, DCUN1D4, H1-10, ZNF22, NIPSNAP2, SQLE, TMEM64, ADO, PPP1R2, HIF1A, ZNF680,
GRID1, MRPL13, ZNF426, DHX29, YWHAG, ZNF480, DPY19L1, LIG4, CHORDC1, CASD1

Study: GSE111247
